# CPC007 HA1E 6H-t5323840-10.0

Organism: Homo sapiens
Source: Enrichr library LINCS L1000 Chem Pert
Set type: genes differentially expressed after treatment with a drug or compound
Resource: https://clue.io/

Up-regulated or higher (148):
AASS, ABCA4, ADCY2, ADCYAP1, ADH5, AGL, AK2, ALDH3A1, AMT, AMZ2, APBA1, APOE, APOO, AQP1, AQP4, ARF6, ARHGAP35, ARHGEF3, ARID1A, ARL6IP1, ASRGL1, ATAD2, ATP11A, ATP1A1, ATP6V0E1,
BBX, BCLAF1, BIRC2, BSPRY, BTNL2, CACNA1G, CACNG4, CACNG5, CAPN10, CAPRIN1, CBLL1, CCHCR1, CCL25, CCR9, CCT8, CD44, CDC42EP1, CDH3, CDH4, CEP170, CEP57, CEP76, CFH, CHD1L, CHRNA9,
CLDN7, CLTA, CNPY3, COL1A1, COMMD4, CPD, CR2, CRELD2, CRKL, CST6, CST8, CTF1, CYP46A1, DCTD, DDB1, DDX18, DDX52, DERA, DGCR11, DHRS12, DICER1, DMTN, DNAI2, DPM2, DVL1,
EDA, EMC7, ENTPD6, EPHA3, EPOR, FBXL12, FLJ42627, FN1, FOSL2, FOXG1, GAPDH, GNAI3, GPR107, GPR22, GRN, GTF2H3, GTPBP1, GUCY1B1, GYS1, HAUS5, HEMK1, HHEX, HIC2, HIGD1B, HIGD2A,
HLF, HNF4G, HOMER2, HSD17B11, HSP90B1, HSPH1, HTRA1, IGHM, IKBKE, IMPG1, IRS4, ITPR1, JPT2, LAP3, MELK, MPC2, NCR3, NOTCH1, NPM1, NREP, NTRK2, NUP62, NUP85, PAX4, PKP3,
PLCE1, PLPBP, POLD4, POU5F1P4, PPP1R17, PTK2B, REG1CP, RHO, RHOV, SIRT3, SMC1A, SOX11, STAMBP, STIMATE, TANK, TBC1D1, TLCD3A, TRIM13, UBE3B, URI1, UTP14A, ZC3H7B, ZNF586

Down-regulated or lower (95):
SLF2, ACAT1, BAHCC1, BBS4, KCTD5, ASB1, CNIH1, CASKIN2, CBR3, ALDOA, HAND2, H2BC5, FAM117A, EIF5A, LINC01565, USP6NL, ATP6V1D, MAPKAPK2, ARHGAP32, CACNA1I, BLMH, PLEKHH3, POP4, OXA1L, GTF2E2,
PGRMC1, ARL1, EVA1B, CYP11A1, CDC16, PRUNE1, CYP2A7, CASP3, FOXK2, SNTB2, BBLN, CISD1, CNOT4, PTPN21, TP53BP1, BCL6, TXNL4B, BAD, KRT31, RECK, GNAT1, AICDA, CCNK, AUP1, ZNF783,
HROB, CHL1, DYNLL1, CLEC7A, NUS1P3, EGFR, COL6A1, CETN2, KIF14, OXCT1, ATP5MJ, ZNHIT2, H2AC8, ARMH3, DEK, ARHGEF17, BCL7A, TSPAN3, CD8B, PDE4DIP, JMJD7, SIRAL2, FGA, EIF2B1, BCLAF1,
INPP1, CLEC1B, GABRE, ARHGAP25, LPGAT1, ATF6, COPB2, ALDH18A1, ADD3, DHRS9, AP3S2, ALDH9A1, RTN2, FBRS, STAT5B, TSKU, RAB31, RPN1, ERP44, GGA1
